Organism: Homo sapiens
Source: Harmonizome dataset Tahoe Therapeutics Tahoe 100M Perturbation Atlas
Set type: drug perturbation
Association: gene-drug perturbation associations by differential expression of gene following drug perturbation
Measurement: gene expression by RNA-seq

Increased expression (100):
TXNRD1, GLS2, FRMD6, KLF7, KYNU, NEDD4L, PSME4, BRD2, DDAH1, RB1CC1, HIVEP2, KPNA4, ANKRD28, SMAD3, WWTR1, VPS13B, BCAR3, NEK7, ZFC3H1, CUL3, GSK3B, YTHDC1, SKIL, COL12A1, WDPCP,
ETNK1, ITGAV, SREK1, MEMO1, CDK19, LUC7L3, ZBTB44, ATP13A3, INTS6, TAF4B, STAT3, RALGAPB, TJP1, ALPK2, NPC1, OSMR, CD163L1, WDR26, AUH, TSC22D1, WDR43, CCNL1, ERBIN, UBE2H, PCF11,
KDM6A, POLR2A, OGT, HIVEP1, RPRD1B, PANK3, RNF10, TIGAR, SRRM2, PDLIM5, ARIH1, CHD1, VCL, QSOX1, CPNE1, SPIDR, SESN1, CTTNBP2NL, ADAM19, ZFAND6, EXOC6B, TMTC2, YME1L1, EIF4A2, LRBA,
MAGI3, FBXO38, ZCCHC8, PCMTD1, PALM2AKAP2, RABGGTB, SLC30A7, ENKUR, BCL6, RTN4, RAB3GAP1, GLCCI1, PTBP2, RNPS1, SCYL2, UBAP2, KIF3A, HEATR5B, SPRED1, GPBP1L1, RAB22A, GPATCH2, CREB1, CPEB2, PFKFB3

Decreased expression (100):
- VIM (vimentin)
- AKAP12 (A-kinase anchoring protein 12)
- TMSB10 (thymosin beta 10)
- SLC8A1 (solute carrier family 8 member A1)
- PHACTR1 (phosphatase and actin regulator 1)
- DTNA (dystrobrevin alpha)
- EFNA5 (ephrin A5)
- RPS6 (ribosomal protein S6)
- EXT1 (exostosin glycosyltransferase 1)
- LSAMP (limbic system associated membrane protein)
- PTMA (prothymosin alpha)
- HSP90B1 (heat shock protein 90 beta family member 1)
- GAPDH (glyceraldehyde-3-phosphate dehydrogenase)
- TPT1 (tumor protein, translationally-controlled 1)
- GPC6 (glypican 6)
- PRKG1 (protein kinase cGMP-dependent 1)
- MMP12 (matrix metallopeptidase 12)
- CDH13 (cadherin 13)
- PLEKHA5 (pleckstrin homology domain containing A5)
- NALF1 (NALCN channel auxiliary factor 1)
- HSP90AA1 (heat shock protein 90 alpha family class A member 1)
- ADAMTS6 (ADAM metallopeptidase with thrombospondin type 1 motif 6)
- PBX3 (PBX homeobox 3)
- NAP1L1 (nucleosome assembly protein 1 like 1)
- KIAA1549L (KIAA1549 like)
- ANXA2 (annexin A2)
- LIMCH1 (LIM and calponin homology domains 1)
- ASPH (aspartate beta-hydroxylase)
- TRIO (trio Rho guanine nucleotide exchange factor)
- PGK1 (phosphoglycerate kinase 1)
- SAMD3 (sterile alpha motif domain containing 3)
- KCNMA1 (potassium calcium-activated channel subfamily M alpha 1)
- KIAA1217 (KIAA1217)
- TPM4 (tropomyosin 4)
- LDHA (lactate dehydrogenase A)
- ALCAM (activated leukocyte cell adhesion molecule)
- ACTG1 (actin gamma 1)
- MYO10 (myosin X)
- IGF2BP2 (insulin like growth factor 2 mRNA binding protein 2)
- AHNAK (AHNAK nucleoprotein)
- SRGAP1 (SLIT-ROBO Rho GTPase activating protein 1)
- MT2A (metallothionein 2A)
- PTK2 (protein tyrosine kinase 2)
- PABPC1 (poly(A) binding protein cytoplasmic 1)
- APBB2 (amyloid beta precursor protein binding family B member 2)
- MAPKAP1 (MAPK associated protein 1)
- PLOD2 (procollagen-lysine,2-oxoglutarate 5-dioxygenase 2)
- RUNX1 (RUNX family transcription factor 1)
- CALM1 (calmodulin 1)
- C2CD2 (C2 calcium dependent domain containing 2)
- RPS8 (ribosomal protein S8)
- SDCCAG8 (SHH signaling and ciliogenesis regulator SDCCAG8)
- NAV1 (neuron navigator 1)
- NTM (neurotrimin)
- RPS3 (ribosomal protein S3)
- SERPINE1 (serpin family E member 1)
- RPL37A (ribosomal protein L37a)
- CDK6 (cyclin dependent kinase 6)
- SIPA1L3 (signal induced proliferation associated 1 like 3)
- DST (dystonin)
- RPL35A (ribosomal protein L35a)
- ANK3 (ankyrin 3)
- RPLP1 (ribosomal protein lateral stalk subunit P1)
- PTPRG (protein tyrosine phosphatase receptor type G)
- ERRFI1 (ERBB receptor feedback inhibitor 1)
- MACF1 (microtubule actin crosslinking factor 1)
- WSB1 (WD repeat and SOCS box containing 1)
- NDRG1 (N-myc downstream regulated 1)
- PKM (pyruvate kinase M1/2)
- RPS27A (ribosomal protein S27a)
- ITGB1 (integrin subunit beta 1)
- HSPA5 (heat shock protein family A (Hsp70) member 5)
- KCNQ5 (potassium voltage-gated channel subfamily Q member 5)
- RPL12 (ribosomal protein L12)
- CAVIN1 (caveolae associated protein 1)
- PTPRD (protein tyrosine phosphatase receptor type D)
- PARD3 (par-3 family cell polarity regulator)
- GNAS (GNAS complex locus)
- LIMS1 (LIM zinc finger domain containing 1)
- ENO1 (enolase 1)
- ELL2 (elongation factor for RNA polymerase II 2)
- ERO1A (endoplasmic reticulum oxidoreductase 1 alpha)
- SBF2 (SET binding factor 2)
- EGR1 (early growth response 1)
- RPL23 (ribosomal protein L23)
- RBMS3 (RNA binding motif single stranded interacting protein 3)
- FN1 (fibronectin 1)
- FGFR1 (fibroblast growth factor receptor 1)
- TANC2 (tetratricopeptide repeat, ankyrin repeat and coiled-coil containing 2)
- AGAP1 (ArfGAP with GTPase domain, ankyrin repeat and PH domain 1)
- RPLP0 (ribosomal protein lateral stalk subunit P0)
- NSD2 (nuclear receptor binding SET domain protein 2)
- YWHAZ (tyrosine 3-monooxygenase/tryptophan 5-monooxygenase activation protein zeta)
- KPNB1 (karyopherin subunit beta 1)
- RPS19 (ribosomal protein S19)
- RPS12 (ribosomal protein S12)
- ITGA6 (integrin subunit alpha 6)
- RPS25 (ribosomal protein S25)
- NUCKS1 (nuclear casein kinase and cyclin dependent kinase substrate 1)
- RPL31 (ribosomal protein L31)

Set: Vitamin K4_LOX-IMVI
Vitamin K4 perturbation in LOX-IMVI cell line (Tahoe Therapeutics)
